BRD-K52119965
Homo sapiens, Harmonizome dataset LINCS L1000 CMAP Chemical Perturbation Consensus Signatures

Set type: small molecule perturbation
Association: gene-small molecule associations by differential expression of gene following small molecule perturbation
Measurement: gene expression by L1000 assay

Increased expression (214):
ARHGAP1, PAAF1, SMARCAL1, MAN2B2, KAT7, CDH6, CD74, CCN3, MSRB2, PIP4K2A, ZEB2, BABAM2, TESMIN, ARL2, QDPR, MAP2K5, SERPINB1, ALG8, RAP1GDS1, POLA1, JCHAIN, VPS33A, CD53, ACOX3, R3HDM1,
DHX57, ANO10, TGM2, NXPE3, OR7C1, FLOT1, HLA-A, CFAP70, HSPA1L, TTC27, ZNF552, ARHGAP15, CDC16, MYOF, C3, ZC3H4, ADAMTSL3, ALPK3, HCLS1, NINJ2, TMLHE, KRT6A, UCP2, LXN, TRMT1L,
SLCO2A1, RAB38, EGOT, ABCC4, PLEK, MYL9, VAV3, HDAC6, LRRK1, SAE1, GUCY1A2, P2RY14, WFS1, NSD2, LRRC32, MEFV, FBRS, TECPR2, ADD1, HLA-DRB1, MAPRE1, IFITM2, STAC, TSR2, FHOD3,
LOC100130331, ANKRD13C-DT, KCNJ15, CNPPD1, SLC48A1, PPP3CC, CCL11, QRICH1, PSG7, CX3CR1, TBX2, BCL11A, DMAC2, HLA-DRA, PHF11, NOL9, PDZK1IP1, RARRES2, PLCB4, PSMB9, ASMT, CARD8, COX15, TCTN2, KLF12,
FES, PKP4, TADA2A, TM9SF4, CPA3, SERPINB3, LETM1, MAP4, ZFP64, TBC1D5, THADA, SERPINB4, TEX11, TENM4, CSTPP1, TSC1, RRAS, CRTC3, KRT6B, PJA1, CD207, MRPL44, MTCH1, CYFIP1, UBAP2,
CLDN10, AKR1B1, CASQ2, SLC44A4, SLC25A23, SETD3, VWA8, PHF21A, OGFRL1, CYBA, ZMYM3, GRM8, PTEN, SLC6A13, FASLG, AHNAK2, MYLK, MAL, MALT1, P4HTM, TAX1BP3, BBS1, PDGFRB, AXL, PFKM,
DNAJC13, WFDC1, PUDP, JAM3, RBM6, NOX1, DOCK2, BRD3, GIMAP4, CELF2, TULP4, EPM2A, DROSHA, CYBB, ERAP1, ADAM19, XRCC1, LHFPL6, MED13L, PNPLA4, FAM168A, RUVBL2, EFEMP1, TOR4A, CCDC7,
FTO, GLT8D1, FAF2, PPP1R13L, TMEM140, CD48, MBOAT2, KBTBD4, PPME1, CLCN1, GZMH, TMEM258, SLAMF8, VRK2, FOS, MYL7, CD86, GOLGA1, GPI, PIK3CD, TRAPPC12, CNP, DENND2B, NR3C2, TRIM8,
ANKRD27, FAM174B, CA12, ELMO1, CILP, MMP7, HSPB8, WDR1, MYOD1, ALDH3A2, AP1M2, TSPAN12, ZFYVE26, SLC17A1

Decreased expression (203):
PEPD, TRAF4, PCDH9, GCKR, DLST, MAPK8IP3, TM4SF4, ZNF3, LPAR2, POLR2J4, CAV2, AGGF1, NRN1, FKBP14, GGCT, CCDC177, PAX7, OR7A17, ZNF768, GSTZ1, ZNF12, ILKAP, DUSP21, MTTP, CLDN14,
ZNF778, GRTP1, CYP4F2, ZNF654, GPR173, BET1L, KIRREL1, PTGS2, ADAM15, CABIN1, SMOX, MFSD11, ATP6V0B, ALAS1, C1QL1, TRIM9, EMILIN1, ROPN1B, ETV1, LCAT, CLUHP3, OGDH, CNTN1, OPRD1, ITGA10,
TFF2, C2orf72, EGR2, CIDEC, RAD54L2, ARHGAP4, CLASRP, RGS17, MST1, ISG20L2, SLC6A20, EPHB4, ASIC4, TNKS2, KDM7A, G0S2, TSPAN5, PPP4C, LTB4R, PCDHGC3, PIP5K1A, WASL, CHAT, TIMM17A, NXPH4,
H4C7, CEBPA, LGI2, CCNC, CAPZA2, ZNF721, MAGOH, MAPKBP1, TWF2, MAD2L1BP, NFIB, ZNF343, SS18L1, CDON, GCGR, ESF1, DPY19L1, VCPKMT, FAABTP, PNPLA3, GPD1, HERC2P3, HGFAC, RGS6, FUBP1,
IL1R2, ARL4A, TNK2, EN1, PROX1, GNMT, THRB, OR3A3, IRX4, TAOK1, CNMD, CLSPN, DUS2, CLDN18, EIF4A1, GRAMD1B, SNRPD1, UCKL1, PCDHA3, COL9A1, SLC1A6, SCRG1, NBEAL2, ARRB2, HAPLN1,
TIPRL, LSG1, LMNA, PFKFB4, MCL1, TSPAN8, ZNF701, PLXNB3, GRIA1, TRABD, RALGDS, AKIRIN1, OR10J1, PAX3, UBQLN4, FOXI1, KAT6A, FBXW7, BAIAP2L2, FGB, GTF2H2B, EPHB1, LSM5, ETV5, IFNW1,
INTS15, CCDC47, HIRA, VASH2, ODR4, SLC27A5, TM4SF20, NTNG1, NDST3, MEPE, WLS, CNIH4, LSM8, KCNK1, C17orf75, SH2B1, PXDC1, TRIM15, DNASE1L2, SRSF5, UBE2I, CLCN7, PTPRR, CENPBD2P, ADK,
OSBPL2, PTPRH, CRYBA4, KIFC1, PPP2R5B, CCR6, VPS4B, RDH16, SLC15A1, HNF1A, BMX, TUFM, KRT85, XRCC2, PIGH, LRP12, N4BP2L1, SEC24D, RIOX2, SULT1A1, CETN3, SLC25A5, SGSM3, SLC6A15, IGFBP3,
SPHK1, FGF18, GPC5
